BRD-K76674262_-666_A375_6.0_h_10.0_um
Homo sapiens, Harmonizome dataset LINCS L1000 CMAP Signatures of Differentially Expressed Genes for Small Molecules

Set type: small molecule perturbation
Association: gene-small molecule associations by differential expression of gene following small molecule perturbation
Measurement: gene expression by L1000 assay

Increased expression (113):
- 1060P11.3
- ARHGAP29 (Rho GTPase activating protein 29)
- ARID4B (AT-rich interaction domain 4B)
- ATF3 (activating transcription factor 3)
- C21orf91 (chromosome 21 open reading frame 91)
- CCN1 (cellular communication network factor 1)
- CCNL1 (cyclin L1)
- CD200 (CD200 molecule)
- CD55 (CD55 molecule (Cromer blood group))
- CDK17 (cyclin dependent kinase 17)
- CDK7 (cyclin dependent kinase 7)
- CDKN2AIP (CDKN2A interacting protein)
- CGA (glycoprotein hormones, alpha polypeptide)
- CITED2 (Cbp/p300 interacting transactivator with ED-rich tail 2)
- CLDN10 (claudin 10)
- CLK4 (CDC like kinase 4)
- COL1A1 (collagen type I alpha 1 chain)
- CXCL2 (C-X-C motif chemokine ligand 2)
- CXCL8 (C-X-C motif chemokine ligand 8)
- DHRS2 (dehydrogenase/reductase 2)
- DNAJC12 (DnaJ heat shock protein family (Hsp40) member C12)
- DUSP1 (dual specificity phosphatase 1)
- DUSP10 (dual specificity phosphatase 10)
- DUSP14 (dual specificity phosphatase 14)
- DUSP5 (dual specificity phosphatase 5)
- DUSP6 (dual specificity phosphatase 6)
- EGR1 (early growth response 1)
- EGR3 (early growth response 3)
- ELANE (elastase, neutrophil expressed)
- FHL2 (four and a half LIM domains 2)
- FOS (Fos proto-oncogene, AP-1 transcription factor subunit)
- FOSB (FosB proto-oncogene, AP-1 transcription factor subunit)
- GADD45A (growth arrest and DNA damage inducible alpha)
- GADD45B (growth arrest and DNA damage inducible beta)
- GEM (GTP binding protein overexpressed in skeletal muscle)
- GNAS (GNAS complex locus)
- H1-0 (H1.0 linker histone)
- H1-2 (H1.2 linker histone, cluster member)
- H2AC11 (H2A clustered histone 11)
- H2AC6 (H2A clustered histone 6)
- H2AC8 (H2A clustered histone 8)
- H2BC10 (H2B clustered histone 10)
- H2BC12 (H2B clustered histone 12)
- H2BC12L (H2B clustered histone 12 like)
- H2BC4 (H2B clustered histone 4)
- H2BC5 (H2B clustered histone 5)
- H2BC6 (H2B clustered histone 6)
- H2BC7 (H2B clustered histone 7)
- H2BC8 (H2B clustered histone 8)
- H2BC9 (H2B clustered histone 9)
- H3C10 (H3 clustered histone 10)
- H4C8 (H4 clustered histone 8)
- HES1 (hes family bHLH transcription factor 1)
- HMGCS1 (3-hydroxy-3-methylglutaryl-CoA synthase 1)
- HOXB6 (homeobox B6)
- IER2 (immediate early response 2)
- IER3 (immediate early response 3)
- IFRD1 (interferon related developmental regulator 1)
- ISG20 (interferon stimulated exonuclease gene 20)
- JUN (Jun proto-oncogene, AP-1 transcription factor subunit)
- JUNB (JunB proto-oncogene, AP-1 transcription factor subunit)
- JUND (JunD proto-oncogene, AP-1 transcription factor subunit)
- KDM3A (lysine demethylase 3A)
- KDM5B (lysine demethylase 5B)
- KLF6 (KLF transcription factor 6)
- KRT23 (keratin 23)
- KYNU (kynureninase)
- LPIN1 (lipin 1)
- LXN (latexin)
- MAFF (MAF bZIP transcription factor F)
- MAP7 (microtubule associated protein 7)
- MCL1 (MCL1 apoptosis regulator, BCL2 family member)
- MPO (myeloperoxidase)
- NFKBIA (NFKB inhibitor alpha)
- NR4A2 (nuclear receptor subfamily 4 group A member 2)
- NR4A3 (nuclear receptor subfamily 4 group A member 3)
- PDLIM5 (PDZ and LIM domain 5)
- PHLDA1 (pleckstrin homology like domain family A member 1)
- PMAIP1 (phorbol-12-myristate-13-acetate-induced protein 1)
- POLG2 (DNA polymerase gamma 2, accessory subunit)
- PPP1R15A (protein phosphatase 1 regulatory subunit 15A)
- PTBP2 (polypyrimidine tract binding protein 2)
- PTGS2 (prostaglandin-endoperoxide synthase 2)
- RELB (RELB proto-oncogene, NF-kB subunit)
- RGS2 (regulator of G protein signaling 2)
- RHOB (ras homolog family member B)
- RLF (RLF zinc finger)
- RNMT (RNA guanine-7 methyltransferase)
- RRP12 (ribosomal RNA processing 12 homolog)
- RSRC2 (arginine and serine rich coiled-coil 2)
- RYBP (RING1 and YY1 binding protein)
- SLC19A2 (solute carrier family 19 member 2)
- SOX9 (SRY-box transcription factor 9)
- SRSF7 (serine and arginine rich splicing factor 7)
- SSX1 (SSX family member 1)
- STK26 (serine/threonine kinase 26)
- TAF1D (TATA-box binding protein associated factor, RNA polymerase I subunit D)
- THUMPD2 (THUMP domain 2 tRNA and snRNA guanosine methyltransferase)
- TIPARP (TCDD inducible poly(ADP-ribose) polymerase)
- TNFAIP3 (TNF alpha induced protein 3)
- TOGARAM1 (TOG array regulator of axonemal microtubules 1)
- TRMT13 (tRNA methyltransferase 13)
- TSC22D1 (TSC22 domain family member 1)
- TSC22D2 (TSC22 domain family member 2)
- TXNL4B (thioredoxin like 4B)
- UBE2B (ubiquitin conjugating enzyme E2 B)
- UBE2H (ubiquitin conjugating enzyme E2 H)
- WASHC4 (WASH complex subunit 4)
- ZFAND5 (zinc finger AN1-type containing 5)
- ZFP36 (ZFP36 zinc finger CCCH-type)
- ZNF165 (zinc finger protein 165)
- ZNF586 (zinc finger protein 586)
- ZNHIT6 (zinc finger HIT-type containing 6)

Decreased expression (103):
GNA11, COL4A1, LBR, MATN2, FBLN1, TNFRSF1B, FHL1, GSTP1, PODXL, KANK2, NRCAM, DBN1, COL4A2, TMSB15A, SAC3D1, MMP10, KCNMA1, CAV2, CD14, KEAP1, CALM1, PECAM1, RPA1, SNN, IDH1,
ATP2A2, XCL1, A2M, ZNF423, CD163, PCP4, ANXA4, MLLT11, TRIM14, NQO1, CAV1, DAG1, AKR1C1, PSPH, JAG2, FCGRT, PLBD1, TNFSF10, COL6A1, PIR, B3GNT1, RXRA, SLC7A1, PBK, ATP6V0E2,
MECOM, SORBS1, ENO2, RBP1, PARP1, ATP1B3, PLCB3, CCNA2, COL5A1, DSG3, MXRA7, HSD17B11, COL1A2, PCNA, ADIRF, NEFH, IDO1, RNASE1, FABP4, GRN, WARS1, VWF, TUBB6, FSTL1, CYP4B1,
EFEMP1, ID1, DES, AKR1C2, ADCY9, NMU, LPCAT1, TNNC1, DPYSL2, OLFM4, CD93, AKR1C3, PRKAR2B, CFB, TMEM97, SCD, FKBP1B, KAZN, CCL5, CTDSPL, PLAAT3, NXN, FABP5, ALDH3A2, MEGF9,
BAD, TNS3, GNS
